# BA-40-IU73_0.1uM

Organism: Homo sapiens
Source: Harmonizome dataset NIBR DRUG-seq U2OS MoA Box Gene Expression Profiles
Set type: drug perturbation
Association: gene-drug perturbation associations by differential expression of gene following drug perturbation
Measurement: gene expression by RNA-seq

Dose=0.1uM, Nvp-baw2881, Inhibitors of Signal Transduction Pathways;Protein Kinase Inhibitors targeting KDR (Novartis, 16004702)

Increased expression (167):
COX8A, RPS15, MCM4, RPL37A, NDUFB10, RPLP2, COX6B1, SSR4, PHPT1, ATOX1, FAU, RPS14, SNRPB, RPL41, NDUFA11, RPL18, RPS27, MLF2, OLFML3, FTL, LGALS1, NDUFA13, GSTP1, NDUFA3, A1BG,
C12orf57, EIF5AL1, MT1E, MICOS13, S100A6, NAA38, MYL12B, PSMB6, CST3, RPL35A, RPL28, POLR2L, APEH, SSNA1, BLVRB, ZNRD2, HMGA1, UQCR11, SNRPD2, SELENOW, METRN, PNKD, TIMM17B, AXL, COX5B,
P4HB, MVP, PEX14, S100A2, SCAND1, TMEM9, UBC, GADD45GIP1, FAAP20, YDJC, RRP9, TMEM109, TMEM258, NDUFA9, ELOVL1, RPSA, DENND10, LAMTOR4, TAGLN2, SNX8, POLR2E, MYDGF, C19orf33, TBCB, RPL15,
PYCR1, FKBP2, MAP7D1, KRT17, LPCAT2, SEC61A1, GDI1, ALKBH7, DTYMK, PAFAH1B3, GUK1, EIF4EBP1, RPL18A, CIB1, CAVIN1, MTLN, EXOSC4, COMMD4, NDUFS7, PTOV1, NF2, CCNB1, CALR, NHP2, RABAC1,
CTSA, EIF3G, OAZ1, FES, SIGMAR1, RPS5, RHOG, NTMT1, DPM3, MZT2B, MAPKAPK3, TMBIM6, AP1S1, YIF1A, LMNA, PDGFRB, PLEC, POLR2I, AURKAIP1, UBA52, TIMM13, NDUFB7, CYBC1, STMP1, PDLIM4,
ECHS1, PCOLCE, RPS19, FUOM, S100A9, URM1, TAS2R14, IKBKG, UNC13D, ECI1, RPS6KB2, BAX, MFAP2, NME1, RPL38, TTF2, TRAP1, DYNLRB1, GSDMD, PSMD1, TOMM40, DNPH1, BOP1, GALK1, LAMTOR1,
LAGE3, CD72, POLR2F, VPS28, CLIC1, NR2F6, CAPNS1, TMEM205, HSD17B10, EDF1, HYAL2, WDR46, TMEM160, HDGF, AP2S1, SMARCD2, P2RX4

Decreased expression (78):
ACTG1, EEF1A1, RPL3, NFKBIA, TPT1, TARDBP, RRM2, HNRNPAB, FSTL1, PRAME, EIF1, RPL4, RPL27A, RPL11, RXYLT1, LRRC37B, MAGED1, RBPJ, TAF9, HNRNPA2B1, LAPTM4B, MCM3, KTN1, PTMA, DNMT1,
MTCH1, GNAS, CLPTM1L, ZNF740, ADIPOR1, COTL1, RPS4X, PCLAF, RAN, HNRNPM, CDKN3, TMSB4X, DHRS2, UBE2A, PABPC4, RING1, PDIA6, CHST12, ARPC2, RPL34, RBM12, PSPC1, FEN1, ARF6, SENP1,
YBX3, VAMP2, UBAP2, SPPL2A, NACA, PPM1G, RPL6, RPL23, RAB43, NPM1, CRELD2, PGK1, RTF2, EEF1D, LDHB, NSMCE3, RPL9, NDN, HACD3, FHL2, ELAVL1, HNRNPD, C8orf88, RBM3, DYNLL1,
MAGEF1, MEAF6, NME2

Link: https://pubchem.ncbi.nlm.nih.gov/compound/16004702
